Organism: Homo sapiens
Source: Harmonizome dataset LINCS L1000 CMAP CRISPR Knockout Consensus Signatures
Set type: gene perturbation
Association: gene-gene associations by differential expression of gene A following perturbation of gene B
Measurement: gene expression by L1000 assay

Increased expression (250):
SNAP25, EEF1A2, PSIP1, IFIT1, ISG15, CXCL14, TNNT1, CHGB, LY6E, TENT5A, TCIM, LAMP5, DNAJA3, RBM34, IFI6, OLFM1, JAM2, SLC26A3, CA2, PLK1, NUDT9, IFI44L, NPY1R, NFATC3, TPBG,
HOXC6, SST, PSAT1, TFF3, CASP2, MAB21L2, ABCA8, AQP3, CD36, AGTR1, HEY1, HOXB6, STMN2, RTN2, MYH11, TAC1, EIF2S3, TSPAN8, SPINK1, KRT20, ADH1B, LGALS3BP, CXCL2, SDC4, FABP1,
HOXB7, HSPB8, L1CAM, TIMM9, NEFM, HSPA1A, GRIA2, LRRFIP1, MXI1, MYBPC1, DAXX, HOMER1, IFI44, OASL, KLF5, MTUS1, HERC5, IGF2BP3, MGLL, SGCG, HSD17B2, EIF5A, FABP4, PPA1, ZNF281,
DMD, ATF4, MECOM, NRGN, LCP1, BST2, IFI27, TPM2, C14orf132, NUTF2, TRIM36, ANK2, LGALS4, HEPH, SYT1, AK4, NEAT1, EIF3H, BEX1, CHN1, NPR3, SLIT2, CH25H, ATIC, IFIT3,
BCAT1, C2CD2, BAALC, RBMS1, MSX1, ASCL1, ETNPPL, CALCA, PCSK5, ALPL, CA4, CLIC5, EEF1D, FKBP5, CHRNA3, C8orf33, KLHL23, RGS5, MRPS16, AMDHD2, GSTM3, KDM3A, HAT1, FBXO11, PCK1,
CFD, ATP1A2, INA, PCCB, MEP1A, MBOAT7, GULP1, SELENOW, PCSK1, SEMA6A, STC2, FBXL12, ENPP2, VDAC2, ADAR, DMTF1, ZG16, AQP1, TXNL4A, VIP, MYCN, TFRC, SFTPA2, SLCO3A1, APLP1,
MID1IP1, ACTG2, PDE3B, QPRT, CHAC1, PPBP, GRB7, CNBP, PNN, LGI1, MCUR1, VPS28, C21orf91, STIP1, FUT9, AQP4, LAMP1, GPM6B, TMEM100, COX7C, ACKR3, NOLC1, SI, GPC5, VWF,
EXOSC8, NECTIN3, ATAD2, DLX2, SV2C, TNNC1, NRCAM, FZD5, WIF1, MEN1, LRIG1, IL33R, HNRNPL, E2F2, PDE2A, CHGA, SH3YL1, PTGER2, EIF3G, WDR76, PLP1, ITPR3, CDKN2A, PCBP1, CYC1,
XPO7, CARTPT, ARHGEF2, SP110, RBBP4, ATG3, UFM1, MCL1, CUTA, RSAD2, AOC1, PSMA7, CD1E, NPTX1, MPDZ, RASIP1, NSG2, IFIT2, SEZ6L2, GPI, MYT1L, TFDP1, GMDS, LMO3, LOX,
RAPGEF5, ANP32B, FXR1, RGS4, CGA, HSF1, PKIA, CSNK1A1, KLF6, ORC1, CLC, CRBN, PPIF, PTCH1, UPP1, TECR, CACNA2D2, HNRNPH3, CHEK2, CDC25B, OGT, NSA2, SUPV3L1, GNAS, PBLD

Decreased expression (250):
CSTA MAMLD1 LTF LCN2 S100A8 TACSTD2 LEF1 CXCL9 HMGCS1 ALDH1A1 SERPINF1 SERPINE2 ALDH2 KRT15 LYZ TGM2 APOC1 PEG10 CHI3L1 RBM3 FCER1G S100A9 CD74 TBC1D9 IPO13
KRT7 GZMK HCLS1 MXRA5 MMP9 GZMA ARHGDIB LAPTM5 GPX1 ALB CDK14 SPON2 CXCL10 LPAR6 FUCA1 TIMM17B FCGBP TIMP3 PLK2 KRT6A SIRT3 CD14 HGSNAT TRIB2 TNFSF10
H2AX WFDC2 KRT13 CX3CR1 AZGP1 FPR1 ZNF91 APOC2 CP TMEM158 COL9A2 MYO5C NKX3-1 RHOB CSGALNACT1 MAGED1 PLBD1 HLA-DRB1 ZBED2 NID2 CKAP4 GSAP SSBP2 GNAO1 HLA-DPA1
CCN2 KYNU LYN TGFBI SERPINB9 CETN2 MS4A6A CFB CD81 FCGR2A ITGB2 TGFA CHST15 KCTD12 LAT2 XCL1 ID4 GCLC KAZN POLR2L TMEM45A MNDA PTK2B AMPD3 FABP7
ORAI3 OCRL CTSH FAM171A1 CFI RARRES1 SOD2 CAPG AHSG PERP ALOX5 GZMB CDH6 ATP6V0E2 TADA2A IGFBP6 PDZK1IP1 CD200 MAGEH1 NBL1 CASP10 DIXDC1 GSDME TYROBP KRT5
VAV3 TRAPPC3 LBH CST7 POU2AF1 PRF1 TNFAIP8 NKG7 PDGFC SORBS2 PPP1R3C SHTN1 LPXN RASGRP1 RNASE6 G6PD MSMO1 HP TARP S100A2 LAIR1 SELENOP CEMIP MYO5A MS4A4A
PLEK2 COG7 GNG10 IFITM3 SSX1 RAB27A SLC16A2 FAM3C APOBEC3G TCTA CTSB EPHB2 TREM2 MFSD1 GPX3 CD86 KRT81 VAMP8 SNX10 IDI1 BLNK EEF1AKMT3 TNS3 HLA-DRA LST1
SVIL CCL4 FN1 ZSCAN18 LDOC1 BCL2L1 DKK1 CD84 PXN HHEX KDM6A CYBB ELK3 KRT6B CDH3 MSMB MPP1 FGFBP1 CLDN4 CD3D TMX4 APOA2 BTF3P11 HGD ATP10D
ABAT UROD GALC EMP3 P3H2 DENND2B RIN2 IFT57 NOTCH2 GALNT1 C5AR1 ITGAM HLA-DQA1 SLC15A2 CD48 CCL5 KHNYN RNPS1 DYNLT3 TLR1 CLEC5A BEX4 PITX1 CNN3 ACOX2
XIC CLCA2 DUSP4 ADAM9 C3 YME1L1 TNFAIP3 DLK1 MMP7 PCP4 CD52 BLVRB CD300A CD151 SC5D CMTM6 CLEC7A SQLE TYMS ALOX5AP BPGM KMO AGT CYP1B1 MET

Gene list: SUV39H1
suppressor of variegation 3-9 homolog 1 (Drosophila). This gene encodes an evolutionarily-conserved protein containing an N-terminal chromodomain and a C-terminal SET domain. The encoded protein is a histone methyltransferase that trimethylates lysine 9 of histone H3, which results in transcriptional gene silencing. Loss of function of this gene disrupts heterochromatin formation and may cause chromosome instability. Alternative splicing results in multiple transcript variants. [provided by RefSeq, Aug 2013] (NCBI Entrez Gene Database, 6839)
Link: https://ncbi.nlm.nih.gov/gene/6839
